# CAY-10585

Organism: Homo sapiens
Source: Enrichr library LINCS L1000 Chem Pert Consensus Sigs
Set type: genes differentially expressed after treatment with a drug or compound
Resource: https://maayanlab.cloud/sigcom-lincs/#/Download

Up-regulated or higher (241):
ACVR1B, AGPS, AK4, AKAP12, ALDH1A2, ANK2, ANKRD11, ANP32E, AP2B1, APLP1, ASNS, ASS1, ATF3, ATP6V1D, AZGP1, BACH2, BCAT1, BCL2L2, BCL7A, BNC2, CA12, CALML3, CAP2, CAPN3, CASQ2,
CCL2, CCL20, CD177, CD200, CD93, CELF2, CENPE, CENPU, CHI3L2, CHPT1, CHRNA3, CHST11, COCH, COL6A1, COL6A3, COPS5, CST1, CST7, CTSZ, CXCL1, CXCL12, CXCL2, CXCL3, CXCL8, DAAM1,
DCP1A, DDX10, DDX21, DKK1, DLD, DLK1, DNTT, ECPAS, EDN3, EEF1A2, EGR1, EGR3, EIF2S3, EIF5, ELOVL5, EMP1, ENO2, EPB41L3, EPHB2, ETS1, FAM171A1, FAR2, FKBP5, FLNC, FOSL1,
FOXA2, GAB2, GABPB1, GAL, GNAI1, GNAO1, GPC3, GPM6B, GPRC5A, GRB10, GREB1, GYPC, HACD1, HAND1, HLA-DQA1, HMOX1, HSPA2, HSPB8, HSPD1, IER3, IFI27, IFITM2, IFITM3, IFRD1, IFRD2,
IGSF1, IL15RA, IL33R, IL6, IL7R, ISG20, ITGA6, KDELR3, KRT1, KRT14, KRT23, LAMA3, LAMC1, LAMC2, LAMP3, LAMP5, LCN2, LEF1, LGALS8, LIF, LRIG1, LRRC8D, LRRFIP1, LRRN3, LSM5,
LTF, LYPLA1, MAOB, MBP, ME2, MELK, MID1IP1, MLPH, MME, MPP1, MTUS1, MUC5B, MYH14, MYO10, NAMPT, NAV3, NDC1, NEFM, NES, NOLC1, OXA1L, PAMR1, PCK2, PCOLCE, PDE4D,
PDGFRL, PHLDA1, PIP, PLAUR, PMAIP1, PMP22, PODXL, POPDC3, PRB1, PRPF4, PRPH, PSMD4, PTX3, PUS7, PYCR1, RAB6B, RAD23B, RBBP8, RCAN1, RCN1, REEP5, RELB, RFX5, RGCC, RGS4,
RGS5, RHOBTB3, RHOH, RIMBP2, RIMS3, RPP40, RRAGD, RRS1, S100A7, SACS, SCG2, SCUBE2, SELENBP1, SEMA3B, SERPINB1, SFN, SFRP1, SIAH2, SLC16A1, SLC1A5, SLC2A3, SLC35B1, SLC39A8, SLC7A1, SLC7A11,
SMC1A, SNAP25, SNCA, SPARCL1, SPATS2L, SPRED2, SQSTM1, SRC, STAC, STC1, STC2, STK24, STMN2, SVIL, SYT1, TENM3, TFF1, TGFBR3, TGIF1, TMEM87A, TNFAIP3, TOX, TPM4, TRAK2, TRH,
TXN, UBB, UCK2, USP13, UTP14A, VEGFA, VLDLR, VSNL1, WDR12, WFDC2, WIF1, WSB2, XBP1, ZNF281, ZNF423, ZW10

Down-regulated or lower (245):
AAMDC ABCA5 ABCC5 ABHD6 ACD ADAM28 ADIRF AIF1 AKR7A2 ALDH8A1 ALDOB ALOX5 ANO10 APLP2 ARB2A ARHGEF40 ATG4B ATP10D ATP8B1 BAD BCAP31 BCAS1 BEX4 BHLHE41 BLNK
BRINP3 BSG C7 C9 CACNA1A CAMK2N1 CCNL2 CD1E CD52 CDCA4 CDH13 CDS1 CEBPZ CEP57 CETN2 CILP CITED2 CLEC7A CLIC3 CLU COL11A1 COL4A3 COMP CP CRIP1
CRIP2 CRP CRYBG1 CSTA CXADR CXCL9 CYBA CYP1B1 CYP2C8 DAPK1 DDX3Y DGKA DHCR7 DHRS2 DNAJA3 EIF1AY EPHA3 ERG28 ERMP1 F5 FBP1 FBXO3 FBXW12 FDFT1 FDXR
FGFR3 FLNA G6PD GANAB GAS1 GNPTAB GOLGA8A GPX3 GRAMD1C GRAMD2B GSDMB GSTA1 GSTZ1 HELLS HMGB3 HMGN5 HOMER3 HOPX HOXA10 HS3ST1 HSD17B2 HSD17B7 HTRA1 ID1 ID3
ID4 IFI30 IFI44L IFI6 IL18 IL33 IMPA2 INSIG1 ISYNA1 ITGAV KAZN KCNJ16 KCTD12 KDM5D KMO KRT7 KYNU LCAT LEPR LGALS1 LGALS2 LGR4 LPCAT1 LRRC1 LTBP3
LYPD1 LYZ MAF MAFB MAP3K5 MAP4K3 MBL2 METRN MGAM MICALL2 MMP7 MSMO1 NAIP NDUFB7 NEU1 NFATC3 NOTCH2 NOTCH2NLA NPIPB3 NPY1R NR0B1 NSDHL NTS NYNRIN OBSL1
OPN3 P4HTM PAK1 PAN2 PAWR PBX1 PBX3 PCP4 PEG10 PIEZO1 PKP1 PLCXD1 PLXNB2 POR PPOX PPP1R13B PRR11 PSAP PSCA PTMS PTPN13 PVALB QPCT RAB13 RIDA
RIN2 ROBO1 RPL10 RPS4Y1 RSRP1 RXRA S100A8 SCAF4 SCAND1 SDC1 SEL1L3 SELENOW SEMA3F SERPINE2 SESN1 SFXN3 SGK1 SGMS1 SHC1 SIRPA SKAP2 SLC15A2 SLC1A1 SLC25A14 SLC27A3
SLC37A4 SLC38A4 SLC3A1 SLC6A8 SPARC SPG7 SPINK2 SPP1 SRI SSBP2 ST3GAL5 STK10 SULT1A1 TAGLN TBC1D9 TCEAL1 TGFB1 THBS2 TIMM22 TIMP1 TIMP3 TKTL1 TM7SF2 TMEM165 TMEM50B
TMT1A TNS3 TOX3 TRAPPC3 TRIM2 TSPAN1 TSPAN12 TUBA1A TXNIP UBE2G2 USP9Y VNN1 WLS WNT5A ZBTB20 ZNF160 ZNF226 ZNF432 ZNF721 ZNF83
